# NG25_NCI-H1573

Organism: Homo sapiens
Source: Harmonizome dataset Tahoe Therapeutics Tahoe 100M Perturbation Atlas
Set type: drug perturbation
Association: gene-drug perturbation associations by differential expression of gene following drug perturbation
Measurement: gene expression by RNA-seq

NG25 perturbation in NCI-H1573 cell line (Tahoe Therapeutics)

Increased expression (100):
EGFR, ASPH, GRAMD1B, THSD4, CXCL8, GPRC5A, SLTM, MCL1, ENO1, SEMA3C, LDHA, ARIH1, PITPNC1, LMO7, CEACAM6, MT2A, RNF213, EFNA5, SHANK2, LAMC2, CEMIP, SAMD4A, AGAP1, EXT1, BCAR3,
KRT18, ZSWIM6, STAT1, DOCK5, CEACAM5, DOCK1, PKM, MYO1E, TRAPPC9, LPP, SMYD3, EIF2AK2, INTS6, LOC112694756, IMMP2L, PARP14, LGALS12, NSUN6, ABL2, OSMR, PHLDB2, FOXP1, DSCAM, AREG, PTPRM,
STC1, PCBP2, AKAP12, TMTC2, GOLGB1, EIF4G3, LAMA4, FZR1, KRT7, TMSB10, DDX5, CCND1, SRGAP1, HSP90AA1, LAMB3, PLEC, SP100, ERRFI1, AHNAK, ITGA2, ITGB1, RAD51B, HOMER1, BZW1, CTNND1,
PATJ, RERE, SVIL, MYOF, NR4A1, PDLIM5, HSP90AB1, IFI6, ETS1, MYL12A, ABCC3, ATP11A, LRBA, MYO1D, MAML3, CTNNA1, HSPA8, CMIP, SIK3, FAM107B, ACTG1, DNAJC5, ATF6, CCSER1, KRT8

Decreased expression (100):
ERO1A, NDRG1, GAPDH, FAM13A, NAMPT, RBPJ, FHIP1A, TMEM165, RICTOR, KMT2E, FTH1, KCMF1, HELZ, PDE8A, ARRDC3, UBA6, PABPC1, NGLY1, TSC22D2, RNF145, SPAG9, TPD52, P4HA1, WDR45B, PTPN12,
HILPDA, ADAM17, UVRAG, PDIA3, H1-0, WASF2, RAP1B, ARID2, SEMA4B, MARK3, CCNL1, P4HB, OGA, GSK3B, PTPRJ, KDM2A, ANKRD37, MXI1, RNMT, SLMAP, SOD2, RAB7A, RAB6A, USP3, BIRC6,
PUM2, FTL, TFG, UBE2D3, ZNF292, BRWD1, PRRC2C, KDM6A, ARID4B, ZMYM2, NUP58, RUNX1, PTGS2, SREBF2, BRWD3, KDM5B, NDUFV2, SRP54, SEC24A, NPTN, RAB1A, ROBO1, BBX, SETD5, SUCO,
UBE2O, NFAT5, PHLDA1, DYRK1A, CES1, MXD1, WAC, PAN3, PTMA, CYLD, ATG14, CAMTA1, MAP3K2, STRN3, ATP13A3, SBF2, FNDC3B, DTNA, ESCO1, TBK1, SLC25A37, CDCP1, PHF21A, CCNI, IFNAR2
